# LJP009 MCF7 24H-ZM-447439-3.33

Organism: Homo sapiens
Source: Enrichr library LINCS L1000 Chem Pert
Set type: genes differentially expressed after treatment with a drug or compound
Resource: https://clue.io/

Up-regulated or higher (78):
ALDOA, ANPEP, AQP3, ASCL1, BAD, BCL2A1, BEX3, BHLHE41, CCNG1, CCNG2, CCR7, CD24, CD55, CDKN1A, CSTA, CXCL8, CYFIP2, CYP1B1, DAB2, DCLK1, DDB2, DDIT4, DNAJB2, DUSP4, ELF3,
ESR1, FDXR, FGFR2, FHL2, FOSL1, FXYD3, GDF15, GLIPR1, GLS, H2AC25, H2AC6, H2BC12L, HOXC6, IGFBP2, IL6ST, KLHL24, KRT15, KRT19, LMNA, LOC100505650, MAGED2, MAL, MARCKS, NAP1L1, NEDD4L,
OSBPL1A, PERP, PHLDA2, PIK3IP1, PLEKHA5, PRAME, PTX3, QPCT, RND3, RPS4Y1, S100A2, SCGB1D2, SCUBE2, SH3BP5, SOX4, ST6GALNAC5, TACSTD2, TBC1D9, THBS1, TMEM45A, UCP2, UGCG, UGT2B28, USP22, WIPI1,
WNT5A, YPEL5, ZMAT3

Down-regulated or lower (68):
AGT, ASPM, ATP1A2, AURKA, AUTS2, C6orf62, CALR, CDC20, COL1A2, COL3A1, CRELD2, CXCL10, CXCL9, DMD, ENO1, EPHA3, F3, FXYD6, GBP1, GGH, GLUL, GOLGA8A, GPX3, IDO1, IFI27,
IFI44L, IFI6, IFITM1, IFRD2, IGHD, IGHM, IGKC, IGKV1-5, IGKV4-1, IGLV2-23, IMPA2, KIF14, LAP3, LIPG, MAPKAPK5, MBNL2, MELK, MKI67, MYH11, MYL9, NUSAP1, PLA2G2A, PLK1, PLN, POSTN,
RBM47, RCAN2, RPL10, SELENOW, SLC37A4, SLC75A1, SLC7A5, SORBS1, TAGLN2, TCERG1, TMPO, TSPAN8, TYMP, VDAC1, VGLL4, WARS1, XIST, YWHAE
